Gene list: BRD-K17497770_-666_SKB_24.0_h_10.0_um
Species: Homo sapiens
Database: Harmonizome dataset LINCS L1000 CMAP Signatures of Differentially Expressed Genes for Small Molecules
Set type: small molecule perturbation
Association: gene-small molecule associations by differential expression of gene following small molecule perturbation
Measurement: gene expression by L1000 assay

Increased expression (56):
S100A9 DST ANGPT2 ARG2 JCHAIN GCLC IL7R PIK3IP1 TRDV3 WIF1 GUCY1B1 DOCK4 CDH1 TRBC1 USP7 SCGB2A2 NID2 MDK HLA-DQA1 MAN1A1 CHI3L1 NELL2 GIMAP6 1060P11.3 HOPX
CSGALNACT1 PPOX HMOX1 CD14 NTRK2 CD9 MAOA GAREM1 NOTCH3 ICAM2 NOTCH1 CD52 GNLY TRD TSPAN7 CRELD2 CTNND1 SFRP1 RFC5 CES1 GCLM PLPP3 PPP1R13B MTF2 RGS5
LEF1 OPN3 S100A8 P2RX5 GRB7 HLA-DQB1

Decreased expression (43):
- PDLIM2 (PDZ and LIM domain 2)
- LGALS3BP (galectin 3 binding protein)
- CRYAB (crystallin alpha B)
- MTCL1 (microtubule crosslinking factor 1)
- MVP (major vault protein)
- KLF4 (KLF transcription factor 4)
- TPM1 (tropomyosin 1)
- MRPL12 (mitochondrial ribosomal protein L12)
- APOE (apolipoprotein E)
- THBS1 (thrombospondin 1)
- LOX (lysyl oxidase)
- TIPARP (TCDD inducible poly(ADP-ribose) polymerase)
- SERPINE2 (serpin family E member 2)
- ANXA3 (annexin A3)
- KRT8 (keratin 8)
- IGFBP2 (insulin like growth factor binding protein 2)
- ILK (integrin linked kinase)
- CCNG2 (cyclin G2)
- KLF6 (KLF transcription factor 6)
- IL6ST (interleukin 6 cytokine family signal transducer)
- MAP7 (microtubule associated protein 7)
- MYL9 (myosin light chain 9)
- UBE2S (ubiquitin conjugating enzyme E2 S)
- GNAI2 (G protein subunit alpha i2)
- MCL1 (MCL1 apoptosis regulator, BCL2 family member)
- CALD1 (caldesmon 1)
- HACD1 (3-hydroxyacyl-CoA dehydratase 1)
- REV3L (REV3 like, DNA directed polymerase zeta catalytic subunit)
- PPA1 (inorganic pyrophosphatase 1)
- AHNAK2 (AHNAK nucleoprotein 2)
- CDH2 (cadherin 2)
- CKB (creatine kinase B)
- PLSCR4 (phospholipid scramblase 4)
- CEACAM6 (CEA cell adhesion molecule 6)
- LUM (lumican)
- FLNA (filamin A)
- CD24 (CD24 molecule)
- SELENOP (selenoprotein P)
- FOSB (FosB proto-oncogene, AP-1 transcription factor subunit)
- IGFBP3 (insulin like growth factor binding protein 3)
- GAS1 (growth arrest specific 1)
- TCN1 (transcobalamin 1)
- MAP1B (microtubule associated protein 1B)
